Organism: Mus musculus
Source: Enrichr library Drug Perturbations from GEO 2014
Set type: genes differentially expressed after treatment with a drug or compound
Resource: http://www.ncbi.nlm.nih.gov/geo/

Up-regulated or higher (7):
Vav3, Gem, Ckb, Npffr2, Rbl1, Hpd, Dnajb2

Down-regulated or lower (2):
- CDC19
- POP8

Set: rosiglitazone mus musculus gpl10121 gse20588 chdir
Study: GSE20588
